Gene set: ML-89-9
Species: Homo sapiens
Database: Enrichr library LINCS L1000 Chem Pert Consensus Sigs
Set type: genes differentially expressed after treatment with a drug or compound
Resource: https://maayanlab.cloud/sigcom-lincs/#/Download

Up-regulated or higher (244):
ADGRG6, ADIPOR2, AEBP1, AKAP12, ALCAM, ALDH18A1, AMIGO2, ARHGEF10, ARID4B, ARIH1, ARL6IP1, ATAD2, AURKB, BANK1, BGN, BIRC5, BLNK, BST2, BTK, C1R, CA2, CALD1, CASP2, CCN2, CCNE2,
CDC20, CDC25A, CDC7, CDK6, CEMIP2, CENPF, CFH, CHAF1A, CHN1, CHST15, CHSY1, COL10A1, COL11A1, COL1A1, COL3A1, COL4A1, COL4A2, COL5A1, COL5A2, COL9A3, COMP, CPE, CPS1, CREB3L2, CRIP2,
CRISPLD2, CSGALNACT1, CTNND2, CXCL12, CXCL9, DCXR, DDHD2, DDIT4, DHRS2, DKK3, DNAJA3, DSE, DTL, DYRK1A, ECPAS, EEF1A2, EIF4G1, EIF5A, F2R, FBN1, FBXO5, FHL1, FKBP1B, FKBP5, FNBP1L,
FOXF1, FOXM1, FOXO1, FSTL1, FTO, FUBP1, GAS1, GATM, GINS2, GLT8D2, GNAL, GNPTAB, GOLM1, GPSM2, GREM1, GTSE1, HACD3, HAT1, HBB, HBD, HELLS, HHEX, HIC2, HILPDA, HMCES,
HNRNPM, HSPA1A, ID1, ID3, IGFBP5, IRF8, IRS2, ITGBL1, JADE1, JCHAIN, JPT1, KAZN, KCNK1, KIF11, KIF2C, KMT2A, LAMP5, LANCL1, LIG1, LMNB1, LMNB2, LOXL1, LPIN2, LUM, LYZ,
MAP3K5, MARCKSL1, MCM2, MCM3, MCM4, MCM5, MCM6, MCM7, MELK, METRN, MEX3D, MFAP5, MKI67, MMP2, MRC2, MSH6, MTHFD1, MTUS1, MXRA5, MYBL2, MYL9, MYO5C, NASP, NCAPG2, NCK2,
NEDD9, NFATC3, NFIB, NLRP2, NPIPB3, NR3C1, NREP, NTRK2, NUDT4, NUP85, NUSAP1, OSBPL10, P4HB, PACSIN2, PAFAH1B1, PBX3, PCM1, PDE4B, PDIA3, PFAS, PHF10, PHGDH, PIK3C2B, PIP, PIP5K1B,
PLA2G2A, PLK1, PPP1R3C, PPP3CA, PRC1, PRDX2, PRIM1, PRKDC, PROM1, PSAT1, PXMP2, RAP1GAP2, RBM38, RFC2, RHOBTB3, RNF138, RRM1, RRM2, SCUBE2, SDC2, SEC14L1, SERPINF1, SFPQ, SH3BGRL, SLC12A2,
SLC19A1, SLC38A1, SLC39A14, SLC39A6, SMAD1, SMARCC1, SNRNP200, SOBP, SORBS3, SOX4, SPARC, STMN1, SULF1, SYNE2, TAB2, TAGLN, TBL1XR1, TCAF1, TCF4, TCIM, TGFBR2, THBS2, THY1, TIMM17B, TK1,
TM9SF3, TMPO, TMSB15A, TNS3, TOX3, TPD52, TPM1, TSPAN13, TTC3, U2AF1, UBE2C, UNG, USP1, VCAM1, VEZF1, VWF, ZFPM2, ZHX2, ZNF652

Down-regulated or lower (247):
ABCC10, ABHD4, ABHD6, ACOT13, ACP6, ADORA2B, AHNAK2, AKR1C2, AKR1C3, ALDH1A2, ALDH3A2, ANPEP, ANXA1, AOC1, AP1S2, APH1B, ARAP1, ARHGEF2, ARMCX1, ARPC5, ASPA, ATF3, ATG4A, ATP2B4, ATP6V0E1,
ATP6V1E1, BCL2A1, BEX3, BIN2, BNIP3, BTG3, CA12, CALML4, CD2, CD300A, CD48, CD83, CD84, CD8A, CDH3, CFB, CHAC1, CHI3L2, CHP1, CHRNA3, CHST7, CLCA1, CLEC2B, CLEC7A, CPB1,
CPM, CRYL1, CTSH, CXCL8, CXCR4, CYB5R1, CYP27A1, CYP4B1, DDIT3, DHDDS, DHRS7, DHRS7B, DLK1, DNAAF1, DOK5, DRAP1, DRC9, DSG3, DUSP6, ECHDC3, EFHC2, EGR1, ELOVL5, EMP1, EMX2,
EPHX1, EYA2, FAM162A, FAS, FBXL12, FDX1, FEZ2, FGR, FIS1, FLOT1, FOS, FOSB, FOSL1, FOSL2, FOXA2, FPR1, FTH1, FXYD3, G0S2, GABRP, GADD45A, GALE, GEM, GGA1, GNAS,
GNPDA1, GSDME, GSTA4, HP, HPCAL1, HPGD, HPSE, HS3ST2, HSD17B12, HSPB8, HTRA1, ICAM2, IL13RA2, IL1RN, INPP1, IPO13, IRF6, ITM2A, JAG1, JUN, KDSR, KRCC1, KRT14, KRT15, KRT16,
KRT5, KRT6A, KRT6B, LAMB3, LAMP3, LARP6, LCN2, LGR5, LHPP, LPXN, LRP10, LTF, LY96, LYN, MAGEA3, MAGEA6, MAL, MICA, MKNK1, MMP1, MSRB1, MSRB2, MYL5, NELL1, NEU1,
NMB, NPC2, NPEPL1, NR1H2, NRN1, NUDT11, OPHN1, OXA1L, P3H2, PDCD10, PDE4DIP, PEPD, PERP, PFDN5, PHLDA1, PHLDA2, PI3, PIR, PLAUR, PLS3, PNP, POPDC3, PPP1R15A, PRAME, PTN,
PTX3, PXN, RAMP1, RBKS, RELB, RING1, RIT1, RNASE1, RNF13, RPS27L, RPS4Y1, RRAS, S100A10, S100A11, S100A12, S100A14, S100A2, S100A3, S100A7, S100A8, S100A9, SAT1, SCD5, SCGB1A1, SCGB2A1,
SCPEP1, SERPINA1, SERPINB2, SFN, SH3GL3, SLA, SLC12A7, SLC25A4, SLC34A2, SLC35G2, SLC38A6, SLC7A7, SLPI, SPINK2, SPRR1B, SQSTM1, SRPX, STAC, STAMBP, STAT6, STC1, STEAP1, TCEAL9, TDP2, TIMM8B,
TIMM9, TM4SF1, TMEM176A, TMEM231, TNFAIP3, TNFRSF12A, TOX, TP63, TPPP3, TPSAB1, TPSB2, TRAF1, TREM1, TSPYL5, UBL5, VEGFA, VLDLR, VPS16, WFDC2, YPEL5, YRDC, ZFP36
